Increased resistance to drug in MGH-U4, Cisplatin 3 µM (part 2 of 2)
Homo sapiens, BioGRID ORCS

Authors screened for genes that conferred resistance to cisplatin

Cells: MGH-U4 (Urinary Bladder Cancer Cell Line)
Setup: Drug Exposure, 30 Hours, Cisplatin 3 µM
Phenotype: response to chemicals
Library: GECKO (CRISPRn, knockout, Cas9)
Format: Pool, positive selection
Genes scored: 16564
Analysis: DESeq2
Hit criterion: Score.1 (p-Value) < 0.05
Study: Goodspeed A (2019), PMID 30414698

Hits, continued:
HDX, ROCK2, CHD5, MON2, ZNF629, SPATA33, ZSCAN22, CCDC70, STK11, ORC4, GRIN2B, ZNF497, STMN2, GALNT5, TBC1D30, MYLIP, TRIM26, MS4A5, SMU1, EHD1, RAB30, AEN, LMX1A, DRD3, MYT1L,
ZDHHC18, APOBR, SLC6A3, RALGAPA2, KCNIP2, ITGA2B, GOLGA6A, PRKN, NAA10, CDC123, CACNB4, AXIN2, ARFGEF3, GMIP, MYO6, SMPX, GSX1, SRSF12, TEX56P, LMAN1, SDCBP, RAB29, FLT3LG, AOX1, LCN6,
PEX16, HABP4, TRMT10A, CRYGS, POMGNT2, BNIP3, USP13, CPA4, OLIG2, LOC100533997, HEATR9, LRRC31, VSIG2, KNTC1, FLNB, OR52I1, ATG2B, CNGA4, PCYT1B, PRR5-ARHGAP8, TCEA2, NBEAL1, SFTPB, TAF1C, CDR2L,
GNLY, ERVV-2, ACER3, ZNF334, PARP14, ZFP42, DUSP12, GNG2, CKS1B, SCG3, AGL, PRR4, PRIMPOL, ZNF484, RPE65, TRIP4, SMTN, TCEAL2, TMED1, LACTB2, TSHR, MC1R, TNN, MARK2, AMN1,
ZXDC, ISG20, PCDHGA12, PRRT4, TRPV5, GTPBP10, NOVA1, SMAD2, ARID3A, MFGE8, H4C2, MADCAM1, FBXO3, INS-IGF2, PMS1, WHAMM, ARHGAP19, PRKD3, MYEOV, KLHL5, PSTPIP2, MAPK12, GAN, ZKSCAN3, CNKSR1,
SSC5D, DEFB114, TMPRSS9, SOX30, IL18BP, SPATC1L, TTBK1, HGD, ARHGAP5, RAD54L2, COG1, DAZ1, FAM13B, MAML2, TMEM98, CD8B, POFUT2, PCNX2, WFDC8, DNPEP, SOHLH2, SHOX_Y, SULF2, SMCO1, SRSF11,
GINM1, ABHD17B, GIMAP7, BMF, AGAP2, TMEM167A, HCRT, ESD, GKN2, ZSWIM6, DYDC2, TMEM190, TIGD3, OR51B2, PGLYRP1, TMEM141, TBC1D10B, PPM1J, TRAF2, EFTUD2, PKN3, RLN3, CYP2A6, UNC45B, DEF8,
KRT3, BRME1, HNRNPA3, TMPRSS2, GMNN, OR2A5, BRINP1, CYBB, SRRT, NKIRAS1, FSTL1, ERCC5, ZBTB44, ZNF460, THOC7, NENF, TAAR9, C3orf52, GFUS, POLR2K, PSAT1, TGM3, CLCA4, CBL, LIPJ,
KNSTRN, ACTN1, MRPL51, HERC3, GPATCH2L, SMIM22, SFTA3, MRPS25, RFC4, BPI, PANX1, ARRDC1, MFSD2A, PARD6G, CASP4, DNAJC27, POT1, ECHS1, SH3BP5, MIER3, PAPSS1, ZMYM3, FAM186A, LRG1, PIK3CG,
NUBP2, SP8, ARAP3, CCT7, SLITRK5, NUDCD2, FAM20B, OLR1, QPCTL, HPSE2, TIMM21, DEFB106B, SERPINI1, TMEM106B, SLC34A3, FLT1, IL6R, FAM43B, TRAPPC3L, ARPC5L, LPAR3, NMT1, HOXA5, DMBT1, TIAM1,
HNRNPL, MLX, HOXB2, FAM25C, MYOF, A2M, RMC1, LOXL1, TMEM250, SLC44A3, PSEN1, OR5M1, PPTC7, SLC2A12, UNCX, FAM209A, MAGED4B, FAM53A, AGTRAP, RNF212, CENPK, NRL, KAZALD1, PRRT2, LRRC66,
THRB, SAA2, TSSC4, ELSPBP1, SYNJ2BP-COX16, SMUG1, PSMC1, PCDHA7, MLIP, GUCA1A, C19orf12, OR4K5, SHKBP1, GAL3ST2, OR5A1, ASCC3, DCLK2, MASTL, NCBP3, RPS18, RHOBTB1, CSF2, CD24, VCPIP1, ACOT8,
DKK2, NIBAN2, LBX1, HHLA2, HYKK, SIGLEC9, NKAIN1, SRSF2, SLC17A5, PDE4B, TMEM214, ZNF267, CLEC18B, ATXN7L1, PCOLCE, ANKRD36, ZNF33A, ST8SIA2, TMCO2, NUDT6, GET3, PRKD1, VAMP7_X, ABCB6, COL4A6,
ZSCAN31, ARFGAP3, HYAL1, ZNF213, TEX12, POU3F1, POLR2J, HSF5, AQP8, ERBB2, AFF2, IFITM10, LCE2B, WDR47, SAMD5, SP110, NF2, PHRF1, METTL25B, GIMAP1-GIMAP5, SPRR3, NEK2, TSKS, WEE2, RUFY1,
PRDM10, CHCHD4, POLE4, ZACN, OR52A5, PEX5L, DNMT3L, NT5E, DDX4, SURF1, CDC42BPB, MYH4, ZNF318, VCF2, MAB21L2, COL1A2, GAGE2D, DEFB105B, DHCR7, RIPPLY3, UGT1A8, GLYR1, NEDD9, MYNN, CLEC19A,
UGT1A10, TMTC2, PHGDH, ARHGAP39, TENT5B, PLSCR5, DUSP26, PLXNB1, C5orf24, B3GLCT, ACACB, PCSK5, CALM3, PHAX, FOLH1, BLM, IRX2-DT, CTAG1A, TCEA1, KLHL17, KRT17, BCKDHB, C5orf22, TRAF6, EXT1,
LINC02876, CD33, AQP9, NPC1, GRIA3, JMY, MTDH, CACUL1, GABRD, KRTAP19-4, FLRT3, SERP2, MUC22, RPS6, C20orf96, CCDC63, NTSR1, OR4M1, MMGT1, TRAPPC10, RRP15, SUSD6, SPATA7, GRB7, ZC2HC1A,
ENDOG, UBQLN1, MGAM, MYLK, BAD, SPON1, TOX3, SLC6A15, MEGF11, EIF2AK2, PNPLA7, ZFY, FBXW8, LRRC72, MACF1, UGT1A4, PTGDR, CPNE4, FRMD1, EIF4A2, ACSM1, NCEH1, LMAN2L, DPCD, CAT,
PRDM2, STEAP4, BAIAP2L2, DMRTC1B, B3GNT9, KIF19, BCLAF1, ARMC7, TAC4, UBL7, PIGR, FNDC3A, DZIP1L, EDA, BCLAF3, CALY, ZFP1, ACTA2, ASB17, NPR2, ECH1, CHST2, GOLGA2, DUSP13B, MGMT,
TMEM247, WDR82, RAD54B, TM2D3, DMTN, CPB2, SLC39A9, KRT222, PHTF1, OPN1SW, SEC31A, CHGA, COX7A1, ATXN10, SRARP, TBC1D3F, TYK2, WDR27, TOR4A, FLT4, BNIP1, RIPPLY1, ASPHD1, FAXDC2, CHRNA6,
CCDC54, CYBA, SIRT4, CDKL2, FOXO3, NEK3, HPS1, STRN4, ARHGEF11, HSF2BP, RESF1, ZNF423, GOT1L1, CFAP141, CD63, TSPAN17, TCEAL5, KCNJ3, USE1, PIAS2, PIP4P2, SYNJ2BP, ZCCHC3, ABHD3, IQCJ,
GLG1, ST3GAL3, ZBTB20, DDX52, LGALS13, XAGE1B, ZNF808, GAGE12D, MIPEP, ZNF341, CALML5, SPECC1L, PEG3, EOLA1, KRTAP12-2, CHMP1B, CETP, GRAP, EIF4EBP3, C1QB, PID1, ZDHHC6, SEC61A2, KIAA0825, HECA,
PRDM15, NIPSNAP3A, GPR141, PPP5C, SLC27A2, ERAL1, SAXO4, THAP9, SMIM48, PUS7, KCNIP1, CLPB, VRTN, S100G, CLCC1, SORCS1, DCDC1, FAM124A, LILRA6, ARMS2, ERAP1, STAT5B, ZRANB1, LRRIQ4, BHLHA9,
USP17L8, SDF2, GYPA, LY75-CD302, FNDC4, WDR20, TRPA1, CNST, KCNG1, BRD3, KRTAP5-11, NXF3, EIF2B2, PRKCSH, SPRR4, UGT1A9, UGT1A7, MAMSTR, TFEC, COG3, TICRR, MOV10L1, GPR26, GPR135, SLC25A27,
KIAA1191, GPALPP1, TEKTL1, TXNIP, FKBP3, MIIP, MYH15, SMARCA2, ANKRD33B, HSFX1, RNF150, SLC51A, PF4, GMDS, WSCD1, TBP, GGTLC1, CAVIN4, OR51B5, POLB, RPL35A, YJU2, FOXL2, ZNF570, PFN4,
ITPRIPL2, TRIP12, VPREB3, YAP1, STIMATE-MUSTN1, OR2D3, NOX3, ASIC3, LRP10, CDX4, ZSCAN5A, CCIN, PCDHB12, ABCD2, NID2, TAS2R38, LAMTOR4, CALCRL, ETS1, GUCY1A1, FAM222B, DEF6, PHLDB3, GAGE2C, SHCBP1,
POLR2J3, TMEM201, CMPK2, ETFA, HAPSTR2, BUD31, GFOD2, TP53TG3B, TTPA, OR8D1, SOX5, LCE3C, COX10, EFNA1, TTC14, CENPO, OARD1, MAT2A, ADNP2, CFAP46, SECISBP2, HES1, MAFA, HMG20B, CCNC,
FBN1, AREL1, CHRDL1, FST, EZH2, ZNF710, LETMD1, MAP3K13, POGZ, RBP4, DEFB130B, CRYBB3, ADRA1B, ERLEC1, SLC12A1, LMO1, APAF1, RAB5IF, ARL6, LSM14A, WHRN, PLAC8L1, DEFB130A, MOCS1, POLI,
KRT15, PIAS1, CFHR3, OR2T29, C8orf34, KCNE5, BUB3, C19orf18, EIF3F, BCAN, PPIH, GC, DMRT1, THTPA, LPIN3, TEX19, CDK5RAP2, AKAP19, CLMB, OTUD6A, ADIPOR2, FAM184B, OTUD7A, MGAT5B, GZMB,
DOLK, ZNF600, TGM6, SLC41A1, ECD, RBFOX2, STARD13, FSCN3, NECTIN4, GHDC, ADGRE1, VAMP7_Y, CTSA, NKX2-4, SPSB4, IL9R_X, STC1, DUS4L, UBL4B, ATXN2, CMTM8, HYDIN, COPZ2, B3GNT7, SLC8A2,
DCAF4L1, SLC13A3, MED28, ARR3, AP2S1, CHMP6, PAXIP1, TLR2, EVX1, VMA21, ZNF726, CHCHD10, HOXB13, TBATA, OR10S1, NDUFS3, PLEKHJ1, CAPZA3, LATS2, ARID4B, C14orf180, MMP1, DUS2, ATP5MC2, RRH,
RAPH1, CFAP45, NDUFC2-KCTD14, MZT1, BANF2, ACAD9, ABHD12, MAST3, ANXA7, PCDHB2, SIMC1, C1orf122, RNASE8, GAGE1, HADH, OR10V1, CDKN1B, ACP1, ST6GAL1, AP2A1, KRTAP5-10, ACP6, SLC27A1, PRB3, RCSD1,
TOR1A, KLRC2, FOXJ1, BBX, MCHR2, CPT1C, EDDM3B, ZNF630, CRB1, DPYSL4, CLASP2, PLPPR1, BMPER, TMEM59L, H4C5, TSSK2, DNAJC24, DET1, OTUB1, DUX4L8, TSC22D2, ZKSCAN1, UQCC6, FAM171A2, LILRA5,
DELE1, HSD17B11, GAGE12I, TAB1, FABP6, PLPBP, PTTG2, ADAMTS12, HHIPL2, OR10G2, ICOSLG, DYNC2I1, GJA5, BBS2, ASB10, BDH1, FIS1, THOC5, ZBTB10, HINT1, OR10K2, FBXO15, SERINC2, RTL6, RORA,
NHSL2, UQCRC1, KRTAP2-3, PRMT8, MAGEA1, GUCA1B, CYBRD1, GSDMD, GNA15, PPRC1, MED1, NAPA, NEK5, JOSD2, TTC21A, ADAMTS3, FANK1, OPTN, ADAMTSL4, CRB2, NF1, BSPH1, HEMGN, GMNC, PKNOX1,
ORM1, ZNF362, PHACTR2, FAM25G, RPL36AL, TCEA3, SRRM2, UGT1A3, TBC1D20, SACK1B, SERHL2, PCMTD1, ARPC4, KRTAP10-10, NEUROG3, HLA-DRB1, ATR, NEUROG2, PRKCD, CA9, WNK1, TMPRSS4, CD200R1, SCNN1G, CTAG1B,
HERPUD2, RAD23B, LPAR1, SMOC1, TSHZ1, C1QTNF4, HACL2, DEFA6, RHOU, NHLH1, ABCE1, NUDT17, DRC7, FRMPD4, IGF2R, NXPE3, ITK, TMED7, MAST2, SLC45A3, RNASEK, TPM1, THEM6, HPCA, H3-3B,
ANHX, MZB1, SMIM18, PRSS42P, GLUD1, BTN2A2, DCX, CEACAM16, ZNF354A, RHEBL1, SEZ6, GAS8-AS1, PMFBP1, SLX1B, CEP19, TRIM64B, MAPK1, TRMT2B, CYTH4, DYNLT2, MYCL, TNNT2, ELK3, SLC2A9, SMCP,
GLI2, CEP170B, SASH1, C11orf65, UQCR10, SRGAP2, OR13F1, SNAP29, ZMYM6, OFD1, DCAF6, RNF103, IFT80, OR6C75, TRIM49D1, SULT1A2, WDTC1, RLBP1, GRB10, KIF13A, NPBWR2, GAGE12C, SAR1B, STARD3NL, HDAC2,
CTSF, BCAS4, SEPTIN3, TMSB15A, FAM171B, SCP2D1, COPS6, ZNF705A, SH3RF2, METAP1D, MKS1, ALDH6A1, TUB, PLXNA1, NFATC2, KCNS2, SUN3, KRABD5, CHCHD7, ILDR1, PHF5A, CNPY4, NCF4, DIXDC1, CPA1,
PABPC4, RPP25, ARHGEF28, LTA4H, LY6K, ZNF79, SRSF10, CTRB1, NDRG3, GDF3, NOX5, PANX3, PES1, FYRD1, IL3RA_X, DENND1C, TTC16, C8orf89, AQP4, D2HGDH, NDUFS6, TOP2B, NFAT5, UBL3, ZSWIM2,
LDHA, FAM86B2, WASHC2A, TNIP3, VPS9D1, OR11H12, LRRC3, OR4K13, SUGP1, TUBG2, H4C3, EGLN2, C1orf159, AKR1C1, ARRDC3, POU5F2, KCNJ10, OR8A1, ZNRF1, SLURP1, USF3, TSPO, EZH1, DLC1, DEFB106A,
UTRN, BCL9, CLIC3, NUDT11, LPAR5, UGT1A6, MS4A6E, RGS11, C16orf46, PGLYRP3, ART5, RCOR3, SYT3, NOXA1, SCG2, PRDM11, RNF122, MINDY1, SLC6A2, CPNE5, SLN, FIRRM, SLC7A11, ANKRD13B, CAPN12,
UBC, DIAPH2, TAF9, TTYH3, ARHGEF4, CYP11B2, RUNX2, TBXT, IFTAP, RPL29, C8orf76, ZNF138, CCDC138, PEX19, RUNDC3A, TM4SF1, KLF2, FAM89A, XCL2, SULT1B1, KIDINS220, IL11RA, NTRK2, ACTRT1, B2M,
LURAP1, SNHG28, MBOAT7, NPBWR1, LRRIQ3, VAV1, BOK, DNAAF4, GLUD2, DPP9-AS1, RPAP3, CAPN14, IDI2, HLA-DPB1, RGS16, FARSB, FRK, DCAF5, ARPC2, ZNF154, GSKIP, HNRNPH1, FBXO4, PCDHGA1, UGT2B17,
AGBL4, SLC12A4, FAM111A, ACOT7, GIMAP2, APRT, OR2Y1, NBEA, SEMG1, PAG1, ALOX12, SMG8, C1orf162, IHH, RIMBP3B, AMOT, KIF16B, STX7, STK32A, JPH1, CDH3, OR2L8, CTSB, CREG2, SLC6A20,
PUM2, UGT3A1, GLS, ADHFE1, C1orf216, MCMBP, SLC35A5, LRRC57, TECR, TMEM116, NRGN, HSH2D, BTAF1, NT5C2, PGK2, COPB1, PHGR1, EFCAB6, ZNF850, NOL10, HAPLN4, OLA1, KIFAP3, TBC1D8, OR6K3,
SLX9, NUDT2, PLAAT1, MAP3K19, GAGE12H, GBP5, EXOC6B, SLC29A2, LILRA2, ATP6AP1L, ARC, GALNT1, CLIC6, SNX1, CDK11A, EXO5, MTMR1, SGCG, TRIM67-AS1, DDX41, TAX1BP1, SCAMP2, CASTOR2, SUOX, FMOD,
CSNK2A3, OR5K2, ENPP3, SLC22A5, BACH1, PKP1, PCDHA8, SULT6B1, OR4D2, KRTAP10-5, PSG5, LARP1B, SSC4D, LIX1L, BEST4, LSS, UBXN2B, ATOH7, TMEM204, PRKAB2, DAZ2, WDR90, SPATA31A3, TPST2, SNX17,
CPXM1, MRPL19, PCID2, RBPJ, DCAF8L2, IER3IP1, CSHL1, HTATIP2, EMB, DHCR24, TERT, KYAT1, DIO2, SEL1L, SNX32, EEF1B2, RBMY1D, EXO1, FOXL1, CFAP97, EXD3, SLC48A1, ZNF791, SLC52A2, SLC26A7,
PDCD6IP, PSMD4, WASHC2C, SLC25A1, HPRT1, CDH23, PARD6A, DERA, ANKRD50, ANO9, POF1B, RPGR, NACAD, CXCR4, TAF2, M1AP, LSM1, DHRS4, ATP5MC1, MATR3, TERF2IP, NXF2B, BID, ITIH2, RTL4,
ALCAM, RAB34, HOXD13, SPP1, HECW1, IRF2BP1, GNB2, DHX16, SHARPIN, BTG2, HPDL, HS3ST3A1, NECAB1, OS9, DLEC1, NHLRC3, ZNF229, OCIAD1, FAM3B, OR8H1, TP53INP2, KLHDC4, C1GALT1C1L, POLH, TNFSF13,
CST8, YBEY, PCDHGB3, IRX6, RAE1, CGGBP1, IFIT2, FASTKD4, CASP10, HTR3A, PRR7, SPATA20, HPN, KSR1, FOXL3-OT1, TNFRSF10B, ZNF2, UCHL1, CD3E, PPIL3, GHR, WDR41, DEDD, RHBDD2, FANCC,
CNN2, FGF8, F8A3, SLC25A36, DHFR2, RABAC1, HELB, PDILT, HKDC1, SMG6, UCHL3, ZNF133, PJA1, TAS2R20, SPATA45, POLR3GL, SLC4A9, DPAGT1, CEP104, PIK3R2, INF2, MTMR9, ITLN2, ZNF331, PCNA,
PTAR1, EIF3A, SMPD4, MAF, OXCT2, SUDS3, TCEANC, PLCE1, CIB4, CRISP2, LMOD3, OR7A17, ZC3H12B, VDAC2, RPA1, DIMT1, PSAP, UBE4B, MPPED2, COL9A2, CTSL, TBL1X, GLIS1, BLOC1S3, CHPF2,
COL14A1, UNC79, ECEL1, NXF2, CCNG1, PRSS36, ADCY2, EHD3, MRPL22, NR2C2, MSL1, SNCG, BMX, C4orf51, ENTPD7, PCDHA5, PGBD4, MC3R, ZNF660, LAMTOR2, CNBP, OR2T1, ITGA2, CDH17, C1QTNF9,
ACOT6, PABIR1, OR4P4, ELF2, IARS1, RABL2B, CCNK, GOLGA7B, DCAF17, NOTCH2NLA, NDUFA13, AMIGO1, BTF3L4, SPATA8, FAM174A, PPP1R1A, ZPBP2, OR6Q1, SLAMF1, CDK2, RAB15, RP9, GATAD2B, SLC9C2, TMOD3,
DDC, PBRM1, FANCL, F2RL1, CCL4L1, FKBP6, SREK1IP1, TAS2R10, HTR6, ORAI2, MAN2B2, GRAMD1A, LRRC32, HCAR1, ATCAY, COL6A3, KPLCE, SETMAR, RS1, EXOC3L4, CRYZ, ZNF551, BCL7A, SLC1A4, MCM4,
SPATA31D4, NPIPA3, ZNF33B, STAB1, SYS1, PCDHA12, OR4L1, CP, FBF1, SAMD9, TAOK2, ASB1, LTBP1, MEX3D, ITGA10, ZNF17, MEIOB, SLC46A2, PATZ1, ANKS4B, HIC1, PIERCE2, UHRF2, PRSS50, ZNF280C,
CFB, MYPN, PIGY, TAS2R60, MAN1A2, CSNK1A1, HAO1, PABPN1L, LONRF2, OST4, CARD19, HHATL, ALPG, SH2D1A, ZNF41, NVL, GADD45A, PTPRE, RSPH3, WT1, TMT1B, PRR20D, EXOC7, BAG4, RHAG,
PAFAH1B2, ZIC1, IL1B, PKD1L1, NME3, CSRP1, TTC7B, MATN4, KRT40, TEX2, PMM1, LAMB3, MED13, TOLLIP, CYP2U1, BCL2L14, HABP2, KLF10, CPN1, PLAT, KDM1A, ARMC12, TSLIG3C, ODAPH, DPH2,
ZRANB3, NXN, OR2A25, FGF10, RABGGTA, DLD, LNX2, SLIRP, PMP2, PPIE, GRIP1, BTBD10, INPPL1, LYPD8, NRK, PCDHGA3, ST6GAL2, PLCXD2, ASTL, AP4M1, LIN7C, PPP6C, TUBA1B, SARS2, GAGE12G,
GAGE7, ZNF19, TYW1B, CTNS, LIMK2, PRADC1, PIP4K2C, LRRC1, GNB3, SYT6, PROB1, SCUBE2, ZNF382, CCNI, MAG, HLA-V, PRR5L, ARHGEF2, TARP, TWSG1, NDUFB8, GPC6, ENOPH1, SHISAL1, PHAF1,
MPO, PITX3, BAG6, TUBGCP3, STEAP3, GGCT, VWDE, KRT74, TREML4, UBE2A, LCE6A, HERC5, IFI44L, NOP56, FGFR1OP2, OXR1, ZNF536, CDC42EP1, PUM1, MYO1D, GPR75-ASB3, CCDC97, NCOA6, CTBP1, NUAK1,
NUDT22, OR2H1, PRKD2, ZNF677, LRRC8E, HAVCR2, LRP1B, SLC16A6, TGFBR1, BCAM, LARP4B, FAM234A, METRNL, EWSR1, CR2, RIPK1, CDKN1C, CACNA2D3, C1orf87, OR2T2, LONRF3, H2AC6, ZNF583, CYFIP1, OCEL1,
ZNF831, HNRNPC, PIGB, STAM, TRIM60, LRIT2, SMIM43, RPS9, POLR3H, IRF8, F7, N4BP2L1, UCP3, ANKRD66, CTBP2, NKX1-2, SCCPDH, PGAP1, CRMP1, PRODH2, WDCP, TESPA1, TIMELESS, COMMD6, FAH,
ULBP3, TSPAN16, RUVBL2, CLEC4E, ADRA2A, LAT2, TENT5D, ABCA6, CIDEB, CNNM3, FAM174C, ENTREP1, OPN4, ASPRV1, PROC, LAMB4, LMO2, NDST1, FMN1, CGRRF1, SPRED3, TLX3, ARMCX3, CAMK2N2, CHLSN,
ZNF85, MTURN, ASCC1, SUPT6H, IFNG, ECHDC3, CHMP7, LIMCH1, SAMD11, AVIL, IREB2, NOVA2, FGA, ELMO2, CXXC4, LZTR1, ALDH18A1, FOLR3, LRRC41, JARID2, SKP2, JTB, SELENOP, S100Z, DYNLT4,
OR8S1, SNX5, S100A14, MDH1B, PAQR7, CDH16, H1-10, DLL1, CAMK2B, FMO4, PLG, ARB2A, RNF31, VSTM5, ERVMER34-1, ABHD2, RAB6C, TMEM69, PLK1, IRF2BPL, SUV39H2, GAGE2A, SLC26A6, PLXDC2, MYO18A,
EEF1G, GOLGA8A, PLEK2, GLUL, MYT1, TJAP1, DNAI1, SELENON, NDFIP2, GPD1, ARMC6, DLX5, GEMIN5, WNT8A, CSPG5, SP1, MRPL15, NXPE1, ANKRD22, RBM8A, RAB27A, TCP10L, SLC28A3, DDI2, CTU2,
PHLPP2, ZNF628, TRA2B, CD300LG, ZNF670, GNRHR, FUBP1, VBP1, ILF2, POMZP3, PRKAB1, KIN, SLC30A1, ACTL6B, RAB8B, AS3MT, SEZ6L2, SKAP1, OR2C3, FCGR3A, RBMS3, CDC42EP5, KCNQ2, LY75, PPIL1,
MCRS1, ZNF474, OSBPL11, TMC1, CFAP95, CD163L1, SYT13, GSC2, MUTYH, UTP18, ROR2, ATXN2L, RRP1, TYROBP, MSANTD3, ACOT12, NYAP1, TTLL10, NEB, CACNA1A, FOXR1, APOO, EPB41L2, SLC66A1LP, C1QA,
GALNT17, MUC1, SKIC8, GPRASP1, GAS1, ZP2, ZCRB1, IL17RE, GRAPL, MCU, U2AF2, DPH3, DAZ3, TAS2R31, SNURF, ZMAT4, NOC3L, CAPN15, DLX1, FBXO7, FSTL5, ARHGEF1, IL9R_Y, TMEM178B, PZP,
TMEM266, ZBTB18, INO80D, GAGE12J, MYCN, BCL2A1, KRT13, FOXJ2, HSD17B12, CHST8, NLGN4X, CEP170, KRTAP16-1, ZCCHC8, RNF103-CHMP3, OR10X1, IRGC, CXCL17, UNC5C, HMGN5, SACK1G, SLC38A8, IL20RB, DMD, AZIN2,
PLAU, NDUFA8, GEN1, TCL1A, JRK, LRRN4, ZNF233, USP17L13, MMP14, RFPL4B, CENPE, EEF1D, PTBP3, SLC22A17, GPR107, TTC4, FRAT2, CD200, AGMAT, SPACA4, SMIM13, RBP7, LHCGR, CENPS-CORT, FXYD1,
OR4A15, FGF9, TARBP2, LMCD1, PTGER4, ITPKC, ABHD12B, FBXO11, TLR6, ZP3, ZNF485, FBXL2, IFT70A, SLC35G3, NR1D2, EFS, PTRH1, AMIGO2, EBF2, GLE1, S100A8, AMDHD2, NRAP, TRMT1L, CDCA7,
TLCD5, COPE, CIC, MIS12, TGFB1, CFAP299, RBM23, ABCA7, GAS7, SPHK1, CYP2D6, CCDC127, UGT2B28, BTBD6, SLC15A3, CEP120, PALLD, ZNF574, FXYD2, C17orf100, FKBP5, ARID3C, TINF2, FAM218A, CD55,
C1orf94, CCDC190, HSPB7, ACY3, MAP3K9, WNT5B, HGS, MTCL3, TMPPE, NUBP1, AP1M2, KAZN, TMEM91, ABCC3, SPEN, TRIM42, SRI, AKIP1, TCTN2, GAL3ST3, PLPP3, SRC, CEP350, SMARCD1, CMTM5,
DNAJB14, SDHA, LTB, CABLES1, EML4, ARL17B, PTGR1, TMC7, GATD1, TMEM220, GLYATL2, GPAT3, TSPAN4, IRF4, DEFB105A, ABCA5, RAB21, EGR3, CLCN5, SFRP4, VEZT, B4GALT7, PSENEN, ST6GALNAC2, KDM3B,
MUC5B, LRRC3B, P2RY4, ZNF610, GABARAPL2, ERICH1, ATP6V0D2, COX7B, TAGLN3, SLC35E2A, ZNF654, MED23, PCSK7, CST2, OR5AC2, CACNB2, IER5L, GOLM1, KLHL40, TASOR, INPP5E, UFM1, KHDC1, ZNF71, SYNCRIP,
CREBBP, RADX, XKRX, ITIH4, SLX1A, LGALS2, UBASH3A, HOGA1, FAM78B, REC8, STPG2, ATF1, BNC2, NYNRIN, TAS2R46, TAPBP, DZANK1, POU2AF3, ATRAID, PPIAL4D, SLC15A1, PRSS58, MEI1, KCND2, PAX7,
TIMCC, RAB3IP, SAAL1, GJA4, KRCC1, SGPP1, YIPF2, SGIP1, MYDGF, CASP8, PRPS1, CXorf51B, RDH11, DRAM2, ZNF135, DNAJC5G, MTRR, SEM1, MX1, BHLHE41, CYC1, CDHR2, DAOA, APOBEC3C, ZNF281,
GATD3, SEMA3D, PCDHGC5, OR5M9, UCK2, CLPX, FGF23, AKT3, SLC4A5, PSMA2, OR6C70, NABP2, VIL1, SHISA5, DNAJC8, LRP3, PPP1R16B, EMG1, GNA11, SMCO3, TRIM73, TBCD, KIAA2012, SPOCK1, RGMA,
OR13C2, OGFOD3, HAND1, SRM, LETM2, C18orf63, PCDHGA5, SPTA1, RFLNA, RAB20, LMBR1L, LDHAL6A, SH3D19, TRMT10C, NFYC, DHX40, FAM120AOS, ZBTB46, SH3GLB2, UBP1, BAZ2A, OR52K1, NACA2, EVX2, S100A10,
MEPCE, DISP2, DPYSL2, PRPF31, CCKBR, HDLBP, PLXNB3, FREY1, NPS, LAPTM4B, SC5D, OSBP, PRICKLE2, OR2T5, FHL2, DRAP1, FGFBP1, ZNF25, CWC25, TMEM45B, SLC9A5, TRIP11, RPL7, SEC13, TULP3,
BCL2L10, DTX4, ZNF184, PHLDA3, ZNF84, BUB1B, GSTM2, CBLB, ELOA, ACTN2, MS4A4A, GPATCH1, ZNF763, KRTAP17-1, RBMS2, APBB3, CD9, EVA1A, OTUD3, PSMG3, PLEKHD1, EIF4E1B, COL15A1, OR5C1, RUMY1,
C1orf53, FCRL6, ADH5, CLEC4M, RIMBP3C, NAT8B, CRLS1, PRPS1L1, RAB11FIP3, PIP4P1, IKBKG, FGD6, KRABD3, ARHGDIB, PLEKHG7, GAGE6, NXPH2, PAOX, KIF1C, RCC1, ZBTB26, CD70, DNAJC18, IL17RC, MS4A8,
ATP6V1E1, ZFAND3, LNX1, ASH1L, CLBA1, CUEDC2, MROH1, FMC1-LUC7L2, H3C2, COX14, TOR2A, OR2AT4, GFRA4, RNF34, ENTPD3, SPCS3, HEPACAM, SLC25A31, BNIP3L, MYBPC1, DNAJC19, FNDC10, NRG2, POU2AF2, ZBTB38,
TMPRSS12, MTFR2, SSH2, SLIT3, PRR20A, CGB1, GAA, GYG2, LEFTY2, OSBPL6, CDK13, OR6B1, SCN3A, HECW2, SLC6A11, MAN1A1, DMXL2, MRPL42, BRAF, HS6ST1, MAGED1, PDSS2, BAIAP2L1, ZNF713, TMEM209,
RNF186, MED17, ATP6AP2, SPANXN4, HSD11B1L, PGAP2, TBC1D10C, TXNRD2, RNASE4, GPR22, BFSP2, TXNL1, SIL1, FDXACB1, BCL7B, PPEF1, ZNF844, SUN1, RCBTB1, BCL9L, NRG1, AFAP1, FANCE, ZMAT1, RBP3,
CKLF-CMTM1, SMG7, PLA2R1, ATP11C, PNPLA5, SSX2, RPS4Y2, SAC3D1, NODAL, ENTPD5, PIGA, PCNX1, SIRPA, EPB42, LMO7, DACT3, PPP1CA, WBP2, DEPP1, THBS2, OR51S1, NME9, BCHE, MAPK10, THYN1,
ACCSL, SHFL, SULT1E1, RAB3D, NADSYN1, PXMP4, RASIP1, ZFP2, ENKD1, ZBTB4, CDH10, NAP1L5, GDAP1, YAE1, ZNF274, LMNA, JPT2, SALL3, EDEM1, TMEM182, SLC22A16, BARX2, SRA1, KNL1, ITFG2,
GNAL, ANXA11, TEC, NYX, MEAF6, EFCAB3, TBC1D9, GJB5, LHX2, MEX3C, TRIP10, PHF23, ORC2, RFX7, PFN3, UROS, ZNF772, PCGF5, POLN, RDH10, DNAJC3, KRT31, EHD4, PDGFRL, HMCN1,
DUSP11, SLC5A11, CERK, AQP12B, SRRM5, BCKDK, ZNF816-ZNF321P, CLDN4, TUBB, MFNG, GNPAT, VWA8, TIMP2, PAPPA, STAU2, TMEM114, RSPO2, LGALS4, OVGP1, ERO1A, OR4C13, CASP14, RNASEH2A, CMKLR1, CCL23,
FOXC1, KBTBD7, DNAH6, TOP6BL, CNNM1, PJVK, EYS, LCN1, TSGA13, PDK3, GPR179, KRTAP19-5, OR4K17, CLDN5, CLN8, PPP1R42, SRBD1, TWF1, GON4L, TPMT, OR8D4, CHRNA4, TMCC2, RFX1, LRRC70,
GRWD1, ROBO2, GPR160, PTGIS, RTL3, OR8K3, SLC46A3, VPREB1, SEMA3F, PCDH18, SLCO6A1, TP53TG5, TEKT1, ADIPOQ, CATSPER1, SRY, RSPH10B, ZNF674, PRR3, LYRM2, STX17, HMGCR, RAB33A, MAD2L1BP, H2AC15,
ADH1A, CYB5R5, POFUT3, SMIM3, SLC13A4, NEDD1, CEL, SMYD3, MSL3, NOL7, CHMP1A, TOB1, TMEM252, KCNK13, PDIA3, NCOA4, GPM6A, FSIP2, FOXK1, NFKB1, AIMP2, RANGRF, TMEM232, PLP1, ATP13A4,
CCDC8, UBE2Q1, SLC22A3, SLC33A2, PLAGL2, EXOC4, NCAN, APOC3, H3-4, TRIM61, TMEM97, DIAPH3, KLF4, LCNL1, CRYAA, FAHD1, USP37, AIRIM, C1orf74, MAGEB18, RAG1, FCGRT, ABCC1, MKKS, LRRFIP2,
CACNA1B, IL2, TMEM176A, HSPA1A, ULK2, TMEM222, ARSG, WASL, DMWD, GIPR, PACSIN1, BCL6B, F11R, TNFRSF14, WWTR1, FCN2, TEX46, CPAMD8, GCNT2, PLK5, USP17L11, COPS9, TATDN2, SLC7A7, NRXN1,
OR8G2P, GARIN6, YLPM1, SCD5, SYNE1, PRAMEF11, ANO3, PRSS23, NHLH2, LRRIQ1, FAM9C, PIGM, TMEM150B, CLTA, GTPBP2, CCDC124, RPS15, STX10, SPATA31F1, RBBP6, ETFDH, TCP11L2, ECSIT, EEF1AKMT3, CEP70,
MRPS15, FHOD1, CCDC102A, SLC22A24, CLCF1, TRIM43, UBE2V2, CDC25B, RSRP1, SCD, USF1, MALSU1, VSNL1, C11orf97, ICA1L, LCE1E, BORCS6, CD226, TMEM121, CHSY1, PCP4L1, ZNF589, CYP2J2, SYNE2, SYBU,
HFM1, AP4B1, LTB4R, ESR1, GLIS3, HBE1, ZNF561-AS1, SPTLC3, ANAPC15, PODNL1, CPS1, PCBP1, UPF1, MT1G, USP15, KIAA1958, PRKACB, IGFBP6, MORF4L2, LRIF1, ZNF730, PPARGC1B, SSX3, FGF11, CPLX3,
USP19, USP17L28, ARHGDIG, CYFIP2, SCARF1, RXFP3, ARHGAP31, TEFM, CCDC28A, ADORA1, REG1B, CEP135, PRND, TP53TG3D, SNX6, ZNF345, PAQR4, ALMS1, NAP1L2, PAPOLB, NT5C3A, OR11H6, ATP6V1G3, INKA1, FANCD2OS,
EMC10, BCL2, SVOP, ZBTB42, FAM168A, HOXB8, ABHD11, OR6V1, KLHL20, C1QTNF1, MYO5B, DNER, FCSK, APOOL, CFAP251, CFAP418, LHFPL5, NEURL1, NPRL2, EPOR, MRPL45, SSR1, MBNL2, NBPF9, TMPO,
PCDHGC3, RPS28, DBNDD2, LRRC37A, SAYSD1, TGFBRAP1, SPACA7, EPHA5, ATP1B3, GIT2, LYVE1, DLG4, ACYP2, CHIA, MYO1C, TBC1D28, TEP1, GDF2, ADCY8, SLC22A14, AMZ1, C8B, LHX5, DDX27, OR1L8,
FAM221B, LYN, FOXL2NB, ANKRD62, AGPAT3, USP17L22, HOXC12, SH2D3C, SDCCAG8, CYS1, ABO, PADI1, PAK6, ACVRL1, GM2A, DENND1B, IL36G, PAN2, EYA4, DMAP1, XXYLT1, COQ3, RHOQ, API5, SPATA6,
FBXW12, RSRC2, IRS2, LARS1, RPL19, KRTAP19-2, ZNF880, CARD8, FAM76B, MRFAP1, CKM, KDM8, RRM2, UNC50, KRTAP22-2, NR0B2, ENY2, RESP18, FNIP1, OR5D16, PCSK4, MOB2, DTWD2, TRIM55, BACE1,
HSD17B3, RRAGB, ASB16, SPANXB1, AKR1D1, C8A, FREM2, GSAP, EME2, WAS, MEN1, KRTAP10-2, RPS6KA4, IDNK, TMEM38B, SPAG8, GP2, SLC26A4, CENPI, OR5B21, TNFSF12-TNFSF13, EIF3K, PYGO1, CPNE2, DDIT4,
SDK2, TARBP1, ANKRD11, STXBP5, OR6C6, ACR, MYH13, SLCO4C1, NUDCD3, FLJ22184, DSP, ABRAXAS1, KCNMB4, TMEM205, DENND11, AVPR1A, COL4A4, SLC5A3, VSTM2B, PRAMEF9, IWS1, HAS1, PTGR2, INSR, ABCB8,
EXOSC5, ARHGAP15, IL17D, CTSD, ZFAT, OAS2, KLRK1, TMEM203, OR5M8, TPGS1, SYNGR1, TXK, ENTPD1, SAXO5, MAPKAPK3, SEMA6D, PCSK1N, BLCAP, TTC38, HEXD, NBN, ZNF781, PRR20B, MPP4, NAT9,
TBC1D14, CFAP96, IL12A, AKR1E2, DDX31, PPFIBP1, RETREG3, CNR2, KCTD17, EML1, KRTAP5-1, CIT, BLVRA, GSDME, CCS, SF3B3, N4BP2L2, FIGN, ZNRD2, FBXL12, TTC32, AIM2, WIPF3, RETREG2, AQP2,
ITCH, MAP1A, MGME1, CLDN6, NUP37, ZNF736, PSMC6, CLEC18C, ZBTB41, RTL8C, CUL2, RNF40, SANBR, ZFPM2, CA11, ACBD3, C10orf88, RTN4, DAG1, POU3F3, FLACC1, B4GALNT3, CLEC4C, VPS33B, MYCT1,
RND1, LMNB1, DUSP7, CHML, LDLRAD1, ILK, FUT8, IL33R, KCNJ4, CALCA, CUX1, IL1RAPL2, VENTX, SLC38A10, PPL, SLC45A4, PRXL2B, GAGE5, SIDT2, FAM110A, WNT3A, ACADS, CAMLG, LSMEM1, ENDOV,
CDK8, CELA2A, SLC40A1, LRRTM4, LINGO1, RAB2A, EARS2, SLC13A2, PLXND1, RAB8A, LILRB1, RTL5, RGS8, AURKA, F9, ANGPTL4, RAB44, TP63, ATG9A, WBP11, COX6C, SRP68, DROSHA, C8orf58, WDSUB1,
APOBEC3F, TRIR, IL12RB1, CMYA5, C3orf70, TEX48, PQBP1, BLID, CBY2, FZD7, FFAR3, UBAP2, VSTM2A, ELAVL3, RFX6, CLDN17, OR10H1, PSMB3, UQCC3, OCRL, ACSF2, DHRS11, RAB3A, LILRB2, AXIN1,
FAM110B, PCDH11X, RNH1, CHAMP1, TUBD1, SRP19, ANKRD9, EBPL, GAGE12B, USP42, PIGN, TMEM14EP, MPV17, HADHA, CD207, PTPN22, SKP1, KCTD1, CCL11, TVP23C, OR4C16, RC3H1, ARMC5, GTF3A, ITGB5,
RAD51, FBXL17, SLC16A14, OR5T2, CAMTA1, CWF19L1, NLRP3, HSPA9, H2AP, SMS, CFAP300, PXN, CENPT, BLTP3A, SMARCA5, ALG8, EPS8, SAMD12, ZNF143, UTP20, PACRGL, DEFB128, OSBPL1A, CASTOR3P, GAL,
PRSS54, GDNF, CD7, KLK10, TMEM14C, C1QTNF2, P2RY10, RFT1, PRTFDC1, CCDC62, STIM2, ITPR1, FAM241A, VIPR1, MANEAL, GHITM, CRAT, PRAMEF15, UFC1, BTN2A1, TRAP1, AOPEP, ATP5MGL, SLC24A3, KCNJ13,
APCDD1, NBPF8, CCND3, IFT46, IL2RA, ARHGEF33, PHKB, VWF, GKN1, HS3ST1, SRD5A3, CGB5, TMEM138, ODF1, IKZF2, GPR83, LMBR1, SSX7, OR56B4, CD1E, BOLA3, CCL3, ZNF747, CMA1, ZSCAN20,
CNOT6, DPP10, LOC100288255, SLPI, CLUH, SLC5A12, TRPM8, TRIM63, GAS6, SCN8A, LBX2, GLDC, ESRRA, KRTAP9-8, ELOF1, BMI1, IFIT5, ZRSR2, DGKH, RCAN2, EVPLL, NUGGC, CPO, HLA-B, TCF21,
ANKK1, AVP, STK16, ADAMTS4, PRR23B, MMP23B, NPIPA5, POU4F2, PODN, PRMT1, SAA4, CYP1B1, H4C13, NPIPA2, STIM1, SASS6, FBXL14, TBC1D31, RHPN2, TRIB2, CNTROB, ALDH9A1, C1RL, PHLDB2, MXI1,
FAM13C, ASPA, AADAC, SAFB, B3GAT3, ISYNA1, LMBRD1, SRPK1, MATK, TK1, CCDC144NL, GALNT3, HOXC6, TLR3, NME1, FECH, GCH1, TRMT9B, LOXHD1, GPRC5B, ALPK2, ZNF446, NMT2, CDKN2AIP, CATSPERH,
PYCR1, VEZF1, GPC1, C2CD5, GGNBP2, NRBF2, KIF2C, EMD, SPAG16, RAMP2, CCDC28B, RCCD1, DCK, KCNJ2, TUBA3E, FZD3, SERPINE1, HS6ST3, BIVM, NMRAL1, IL17F, C9orf152, HDAC7, RHOD, KCND1,
TRPC5, GDI2, CRELD2, C1GALT1, SPANXC, NDUFC2, DOCK9, DYNC1I2, EP400, ATP5MC3, DOCK10, GPR148, FBXL9P, TSHZ3, CDCP2, TRPV4, EHF, HOXC5, INO80E, NFKB2, PDE6H, ACTBL2, RTP2, MBTPS1, EPS15L1,
DOCK4, PPP2R2B, RPRD1A, TMEM259, DDX3X, KAT6B, C1QC, COL4A3, SLC5A9, ADAM12, APEX2, CAMSAP3, SLC35F6, SACS, AP2M1, NOP58, ZBED3, OR10G7, TNNT3, ELMO3, PRKAG3, RPP21, SORBS1, RNF149, KPNA3,
TIGD6, PPP2R1B, ACKR2, SIGLEC5, MTM1, DISP1, DPYSL5, DEFB119, ATP1A1, VANGL2, RTF1, DEFB116, TAF1L, APOBEC3G, GRIA2, KIAA1328, PRCC, SLAIN1, HEPACAM2, ACVR2A, GABRG1, XAGE5, ADGRD1, CGB8, WDR91,
KRTAP23-1, PCBP2, SPDYE6, TRIM25, HEY1, PRR20E, RORC, CFAP47, MAD1L1, DHDH, NSG1, ALDH1A2, PLA2G1B, UBAP1L, PHF2, GH1, UROC1, SPO11, SASH3, CPQ, TEPSIN, RCN1, SGTA, LMF1, PBLD,
PRSS35, ATP5MK, ASCL1, ZNF35, CDCA3, ATP8B2, INKA2, DDTL, SATB2, CD81, SLC6A16, OR9A4, PTPN13, SLC66A3, PRODH, ZBED4, NPW, LAMB1, RGS19, MFAP1, SDF2L1, ROCK1, AP2B1, IGFL2, SCFD1,
HMGXB3, KRTAP4-8, ZNF829, EHD2, GDF5, DUSP23, STXBP1, NFX1, TTLL7, PAPPA2, GPR171, ARAP1, SLC7A3, IFNA4, USP17L25, CDIN1, TMPRSS11F, TMTC1, COX17, FUT6, TAAR2, CCDC12, PUM3, FAM20A, EFCC1,
GASK1A, ZNF554, DYRK3, GDA, TBC1D2, TBK1, TPRA1, CCDC179, CCZ1, TIMMDC1, SHOC2, SYT12, ARHGAP24, DHRS7B, PRRC1, DRC2, KCNN4, PCDH15, MISP, SOWAHB, KL, CCN4, PTPRJ, DBP, RIBC1,
OR2J3, SELENOW, CYLC1, BIRC7, CCDC50, LAMA2, CAMK2N1, NLGN1, DEAF1, RTEL1, GNS, TGIF2-RAB5IF, TMC6, FOXJ3, TGM5, C10orf67, TMEM50B, MMRN2, EEPD1, SLC25A35, PCLAF, ALG6, NFXL1, PSG8, AVPR1B,
CHN2, FLNA, PLA2G2A, DDX49, PPP3R1, MTHFD2L, TLX1NB, HMGCLL1, FOXR2, KRTAP20-1, TP53TG3, GCOM1, ZCCHC13, ZNF177, POC1B, RFXANK, FBXO10, OVCH2, WRN, LINC03034, ADSS1, TAT, KAT14, TSEN2, SPG11,
MXRA7, BRIX1, RNF169, YARS1, BRSK2, SMARCC2, SOWAHC, TMOD4, RPL22L1, CD96, ABRACL, GALNT16, MBTD1, ACAA2, GOLGA6L9, GAS2, RPL27A, ERC2, SOHLH1, SAMD4B, BEGAIN, HSD17B14, BRF2, MAS1, ALYREF,
ANKS6, E2F1, CCL25, USP16, TNFSF10, PXDC1, HDAC9, CUTC, TAS2R42, SECISBP2L, DNAJC25, SEC24B, KCNB2, RPRML, IP6K3, CNR1, CXorf38, CCDC122, NTM, DHRS9, PRLR, PPP3R2, CRLF3, GUCY1A2, ANKRD23,
MYBPHL, PSMC3, CETN3, PITX2, ADCYAP1, CAPN1, USP17L27, GADD45G, SNX8, PCDHA3, TAL2, TNNC1, PARP6, EVL, LILRB4, PARP2, ARMCX5-GPRASP2, PIGS, UCN, USP17L12, RPH3AL-AS1, SCRN1, SUSD4, STK3, MGLL,
OR2T12, EPHA7, ROM1, HLA-DQB2, SLC22A4, EMILIN1, AGAP1, ZBTB3, ZNF234, RBM6, STOM, HNF4A, CDK16, JMJD8, EGF, EEF2K, HARBI1, OLFM4, NOL6, DUSP29, OR5M11, MLKL, HSF2, PSMD11, SKI,
SAMD4A, GPR31, SPANXN3, DORIP1, ARHGEF3, EFNA5, CATSPER3, PIWIL4, UPK2, ZNF548, SERPIND1, EPHB2, CLSTN1, NNT, RPL22, NUDT13, SLC12A8, EIF4G2, INSYN1, SLC47A1, SHISAL2B, PCDHA1, SLC25A3, LINC02914, PSMA4,
DUSP4, CPLANE2, CGB3, IDUA, SMYD1, SGSH, HSPA12B, TNFSF11, PRKG1, TMEM225, CACNB1, MLST8, CACNG5, METTL3, WFDC9, NKX3-1, PSPN, CDK6, FEN1, MYO9B, ST14, ELAPOR2, CITED1, CLC, PPP1R7,
MAGEF1, CELF2, GLTPD2, PRICKLE4, UPB1, MAP3K20, FAM117B, CEBPZ, TCF3, RBM15B, ZNF384, SLC5A8, DPY19L4, H2BC6, SH3BP1, TRAPPC8, FEM1C, PDE7A, CRISPLD1, PAQR5, FITM2, CALCB, TNFRSF10C, CRADD, SDHAF3,
ZNF546, SMARCC1, PPP4R1, PSMD7, PHC3, C22orf39, E2F6, MTRFR, SLC10A1, TRIM39, OR6K2, IFNA5, SH3GLB1, KRT4, ZNF675, STRC, TFAP2A, KCNJ5-AS1, CAPNS2, BBLN, HEATR3, FXYD4, CYP2B6, JCHAIN, RPS10,
GLRA4, TRDN, SIRT3, C20orf202, EPS15, EVI5L, UQCRH, RAB2B, NEK1, ITGAX, KSR2, PCDHGA6, DYDC1, FAT4, TEAD4, HLA-DQA2, SNX21, FXYD6-FXYD2, SH3BP2, TMEM178A, DSCAM, AKAP4, SULT1C3, GRIN3A, TANGO2,
ONECUT2, SPMIP4, SEPTIN12, OTOR, REXO4, DNAJC21, KLHL9, MED10, CEP72, NPTXR, AGR2, IVNS1ABP, CASP6, EID3, SGCA, ALDH1A3, ARSI, TRAM1, KIAA2013, TSPY4, NECAP1, ABCC11, FLVCR2, PLEKHG5, CLEC2D,
OR8B8, RCHY1, SNAI3, NCAM1, AMPD2, CD83, WDFY3, MEOX2, TMEM63B, KCNAB3, CAND2, SCML2, EGFL8, LANCL3, DIPK2A, GDF10, ZNF37A, DEFB131A, TRIL, RNASE3, MIGA1, KIR2DL1, CPTP, GBP7, SETX,
PLCB2, PARP12, GGA3, NTN4, SNX16, H3C1, RDH14, OTX2, TM4SF5, ELN, CASS4, TRIM39-RPP21, BMP2, LYNX1, TAS1R1, GRXCR2, GTSF1L, SLC22A31, DNAJC22, TRIM3, MAFF, STRADA, GMCL1, RARG, PROX1,
SEC22A, LAMC1, NIPA2, DEFA5, OVCH1, STARD10, MAGEA8, GFRA2, OIT3, ADAMTS9, PHETA2, SLC35D2, SPTY2D1, THEMIS, C8orf44-SGK3, TSEN15, DMP1, FADS2, UNC119, RALGDS, APOL4, BTBD8, VCPKMT, S1PR1, ZNF185,
GSDMA, OR1L1, USP17L26, USP45, CD38, USP17L20, SPANXD, CLPTM1L, USP50, PRR20C, TRAPPC6A, OCLN, ACADSB, NSMCE2, ALKBH4, AAK1, HK3, SYNPO, CAMKK1, PHYH, PISD, RCAN3, ZNF649, HMGA2, PRAMEF17,
TM6SF2, RIDA, MR1, CDC23, WDR6, KCNIP4, GATC, ALAS2, SSRP1, PUS1, MRPS18C, SPNS1
